CPC006 HEPG2 6H-y27632-4.0
Homo sapiens, Enrichr library LINCS L1000 Chem Pert

Set type: genes differentially expressed after treatment with a drug or compound
Resource: https://clue.io/

Up-regulated or higher (86):
- IL15 (interleukin 15)
- ST3GAL6 (ST3 beta-galactoside alpha-2,3-sialyltransferase 6)
- PTPN21 (protein tyrosine phosphatase non-receptor type 21)
- TMEM144 (transmembrane protein 144)
- WDR26 (WD repeat domain 26)
- PMP22 (peripheral myelin protein 22)
- AKAP13 (A-kinase anchoring protein 13)
- POLR1HASP (POLR1H antisense, pseudogene)
- ABCC8 (ATP binding cassette subfamily C member 8)
- COCH (cochlin)
- ASF1A (anti-silencing function 1A histone chaperone)
- EIF3M (eukaryotic translation initiation factor 3 subunit M)
- ATP6V0E1 (ATPase H+ transporting V0 subunit e1)
- KNG1 (kininogen 1)
- ELK4 (ETS transcription factor ELK4)
- ATP2B4 (ATPase plasma membrane Ca2+ transporting 4)
- ELL (elongation factor for RNA polymerase II)
- ARHGAP12 (Rho GTPase activating protein 12)
- NRP1 (neuropilin 1)
- KCNK5 (potassium two pore domain channel subfamily K member 5)
- KRT5 (keratin 5)
- TBC1D1 (TBC1 domain family member 1)
- CLCNKB (chloride voltage-gated channel Kb)
- KCNH6 (potassium voltage-gated channel subfamily H member 6)
- PTPRJ (protein tyrosine phosphatase receptor type J)
- SMG7-AS1 (SMG7 antisense RNA 1)
- ANK2 (ankyrin 2)
- NOX4 (NADPH oxidase 4)
- DSP (desmoplakin)
- BBS9 (Bardet-Biedl syndrome 9)
- MTMR7 (myotubularin related protein 7)
- RARB (retinoic acid receptor beta)
- BRD2 (bromodomain containing 2)
- TGM2 (transglutaminase 2)
- AASS (aminoadipate-semialdehyde synthase)
- ADAMTS8 (ADAM metallopeptidase with thrombospondin type 1 motif 8)
- TPI1 (triosephosphate isomerase 1)
- CBLB (Cbl proto-oncogene B)
- FKBP1A (FKBP prolyl isomerase 1A)
- ASMT (acetylserotonin O-methyltransferase)
- ZNF93 (zinc finger protein 93)
- CDC25B (cell division cycle 25B)
- CRBN (cereblon)
- ITFG2 (integrin alpha FG-GAP repeat containing 2)
- PRNP (prion protein (Kanno blood group))
- ITGB3 (integrin subunit beta 3)
- ZP2 (zona pellucida glycoprotein 2)
- PDE4DIP (phosphodiesterase 4D interacting protein)
- NR0B2 (nuclear receptor subfamily 0 group B member 2)
- GLI2 (GLI family zinc finger 2)
- ZNRF4 (zinc and ring finger 4)
- CASP10 (caspase 10)
- TMEM132A (transmembrane protein 132A)
- C10orf95 (chromosome 10 open reading frame 95)
- FCGBP (Fc gamma binding protein)
- SLC66A2 (solute carrier family 66 member 2)
- CTRL (chymotrypsin like)
- ANAPC5 (anaphase promoting complex subunit 5)
- XPNPEP2 (X-prolyl aminopeptidase 2)
- ZNHIT1 (zinc finger HIT-type containing 1)
- CEP104 (centrosomal protein 104)
- ANXA2P2 (annexin A2 pseudogene 2)
- CUL9 (cullin 9)
- PMPCA (peptidase, mitochondrial processing subunit alpha)
- ETHE1 (ETHE1 persulfide dioxygenase)
- PNLIPRP2 (pancreatic lipase related protein 2 (gene/pseudogene))
- CTSB (cathepsin B)
- NR0B1 (nuclear receptor subfamily 0 group B member 1)
- NPBWR2 (neuropeptides B and W receptor 2)
- AGPAT2 (1-acylglycerol-3-phosphate O-acyltransferase 2)
- ANXA2P1 (annexin A2 pseudogene 1)
- HMGA2 (high mobility group AT-hook 2)
- IL12A (interleukin 12A)
- ZNF84 (zinc finger protein 84)
- INTS9 (integrator complex subunit 9)
- PTPRF (protein tyrosine phosphatase receptor type F)
- MFNG (MFNG O-fucosylpeptide 3-beta-N-acetylglucosaminyltransferase)
- ATAD2 (ATPase family AAA domain containing 2)
- HNRNPA3 (heterogeneous nuclear ribonucleoprotein A3)
- DICER1 (dicer 1, ribonuclease III)
- EPS8 (EGFR pathway substrate 8, signaling adaptor)
- IMPDH1 (inosine monophosphate dehydrogenase 1)
- SLC25A4 (solute carrier family 25 member 4)
- ZRSR2 (zinc finger CCCH-type, RNA binding motif and serine/arginine rich 2)
- IGF2R (insulin like growth factor 2 receptor)
- NR2F6 (nuclear receptor subfamily 2 group F member 6)

Down-regulated or lower (85):
- CORO1A (coronin 1A)
- CACYBP (calcyclin binding protein)
- FRS2 (fibroblast growth factor receptor substrate 2)
- ADCY2 (adenylate cyclase 2)
- TUBB6 (tubulin beta 6 class V)
- RAI14 (retinoic acid induced 14)
- CGREF1 (cell growth regulator with EF-hand domain 1)
- ETF1 (eukaryotic translation termination factor 1)
- ARHGDIA (Rho GDP dissociation inhibitor alpha)
- KEAP1 (kelch like ECH associated protein 1)
- GNA15 (G protein subunit alpha 15)
- LHX1 (LIM homeobox 1)
- MIA2 (MIA SH3 domain ER export factor 2)
- KIF22 (kinesin family member 22)
- APOC4 (apolipoprotein C4)
- BAIAP2 (BAR/IMD domain containing adaptor protein 2)
- STAT5B (signal transducer and activator of transcription 5B)
- CXCR4 (C-X-C motif chemokine receptor 4)
- ATP2A3 (ATPase sarcoplasmic/endoplasmic reticulum Ca2+ transporting 3)
- PRAF2 (PRA1 domain family member 2)
- ZNF862 (zinc finger protein 862)
- DSG2 (desmoglein 2)
- ARMH3 (armadillo like helical domain containing 3)
- BAHD1 (bromo adjacent homology domain containing 1)
- ZXDB (zinc finger X-linked duplicated B)
- BARX2 (BARX homeobox 2)
- CA14 (carbonic anhydrase 14)
- CARMIL1 (capping protein regulator and myosin 1 linker 1)
- CLCN7 (Cl-/H+ antiporter 7)
- CLU (clusterin)
- VAT1 (vesicle amine transport 1)
- PMAIP1 (phorbol-12-myristate-13-acetate-induced protein 1)
- SATB1 (SATB homeobox 1)
- DCPS (decapping enzyme, scavenger)
- IKBKB (inhibitor of nuclear factor kappa B kinase subunit beta)
- ATXN7L1 (ataxin 7 like 1)
- CDHR1 (cadherin related family member 1)
- ST7 (suppression of tumorigenicity 7)
- KIF14 (kinesin family member 14)
- C2 (complement C2)
- GRB10 (growth factor receptor bound protein 10)
- ZXDC (ZXD family zinc finger C)
- CYLD (CYLD lysine 63 deubiquitinase)
- EGFR (epidermal growth factor receptor)
- TARBP1 (tRNA guanosine 2 -O-methyltransferase TARBP1)
- ENSA (endosulfine alpha)
- CCHCR1 (coiled-coil alpha-helical rod protein 1)
- BATF (basic leucine zipper ATF-like transcription factor)
- PLSCR1 (phospholipid scramblase 1)
- GRID2 (glutamate ionotropic receptor delta type subunit 2)
- LIMS1 (LIM zinc finger domain containing 1)
- ILK (integrin linked kinase)
- ZNF821 (zinc finger protein 821)
- ANKRA2 (ankyrin repeat family A member 2)
- CTSD (cathepsin D)
- GDPD5 (glycerophosphodiester phosphodiesterase domain containing 5)
- PTPN12 (protein tyrosine phosphatase non-receptor type 12)
- DNAJC24 (DnaJ heat shock protein family (Hsp40) member C24)
- ARRB2 (arrestin beta 2)
- DENR (density regulated re-initiation and release factor)
- HNRNPH2 (heterogeneous nuclear ribonucleoprotein H2)
- LETM1 (leucine zipper and EF-hand containing transmembrane protein 1)
- PSORS1C2 (psoriasis susceptibility 1 candidate 2)
- CCNH (cyclin H)
- CREBBP (CREB binding lysine acetyltransferase)
- CTTN (cortactin)
- SEC63 (SEC63 protein translocation regulator)
- CHN1 (chimerin 1)
- EVL (Enah/Vasp-like)
- TMCO1 (transmembrane and coiled-coil domains 1)
- CYP4A11 (cytochrome P450 family 4 subfamily A member 11)
- HLA-F-AS1 (HLA-F antisense RNA 1)
- KYAT3 (kynurenine aminotransferase 3)
- SYNGR3 (synaptogyrin 3)
- GNA11 (G protein subunit alpha 11)
- CCND3 (cyclin D3)
- RRAGA (Ras related GTP binding A)
- CACNB1 (calcium voltage-gated channel auxiliary subunit beta 1)
- CEP68 (centrosomal protein 68)
- CCP110 (centriolar coiled-coil protein 110)
- INPP1 (inositol polyphosphate-1-phosphatase)
- BNIP3 (BCL2 interacting protein 3)
- ASB4 (ankyrin repeat and SOCS box containing 4)
- ITGB4 (integrin subunit beta 4)
- RELB (RELB proto-oncogene, NF-kB subunit)
